# fenofibrate homo sapiens gpl4044 gse15483 chdir

Organism: Homo sapiens
Source: Enrichr library Drug Perturbations from GEO 2014
Set type: genes differentially expressed after treatment with a drug or compound
Resource: http://www.ncbi.nlm.nih.gov/geo/

Up-regulated or higher (329):
CXCR3, PIAS2, CTBP1-DT, ERN2, TRIM41, ZFP704, POLR3G, AFF2, KERA, MATN4, GARS1, 1600014C10RIK, LOC732037, TCF7L2, CREB5, OS07G0567400, CG6950, FLT1, XBP1, TRPM6, HSPA4L, ERBB4, NUP157, CAPRIN2, ELK4,
F3, CNOT6, PPP1R9A, DHRS7, PPY, ENAM, ZNF77, FOXJ1, MMP7, HGD, TTR, CG8317, ICOSLG, EED, FOXA1, FRAT2, AMOTL1, PAEP, NUTF2, CDKN1B, ABCB1B, GZMH, DCTD, POSTN, PGPEP1,
PSME3, HS1BP3, AU021169, 1700106J16RIK, BICDL1, NLRP12, NAIP5, KLK4, COX6A2, FGF7, ZFP800, CITED4, CG8216, BC010304, SATB2, 9130019P16RIK, GFAP, ACTN3, SLC22A4, ACCSL, PHF2, PRRC1, COL4A2, ST8SIA2, SIGLEC5,
CUX2, SF3B3, LMO2, SERTAD1, PTCH1, DLGAP4, PEX6, SFTPC, P2RY12, RGD1562246_PREDICTED, OS07G0169600, CG7810, TTF2, OS01G0552300, CDYL, OS06G0698748, SLC22A15, LOC691143, SEC11A, 9330188P03RIK, PRKAB2, B230112C05RIK, LRRC57, EIF4B, ZNF281,
CENPB, CHD1L, LEPROTL1, HLA-G, TFAM, TK2, TGFA, ADTRP, CWC15, YWHAQ, TAGF1, SLC25A19, MC4R, FAM178B, RHO2, OS10G0485100, PTMS, MAP2K7, VDAC3, KARS1, EIF4EBP1, DZIP3, TBC1D1, D11ERTD142E, NCKAP5L,
NOL10, LOC642940, GTF2A2, TMEM186, CG3838, GSPT1, AGO4, AU015858, PLP2, EXT2, KRTCAP2, SERPINH1, IFI16, CRADD, LTF, 9030025P20RIK, YNL054W-A, AQP8, OS02G0153200, PCSVGP2, TAF13, FGFBP1, TYRO3, CLCN4-2, EDNRA,
YIAY, OS02G0480900, RGD1308065, DEDD, GHSR, KLHL11, CALM2, EPCAM, LOC221814, OS07G0675250, ITIH3, ZNF22, 3100002H20RIK, C80581, PHC1, SIRT5, 1700041C02RIK, 2900026A02RIK, RARS1, FBXL20, FRYL, CG17010, RHOV, TCEAL4, AP2B1,
TCF4, MYH9, ZFAND5, TRIM29, HSP90AB1, TNFRSF10B, EYA1, AARS1, CORO, PRR12, UBP1, STRA13, PDZK1IP1, ARSB, RANBP6, A730006G06RIK, MARCKSL1, NNAT, OVOL2, PTTG2, AI414108, OS01G0252200, OS02G0220600, NKD1, IFT43,
COL2A1, EXTL2, OS06G0634300, LMOD1, NEURL1B, TROAP, LOC434391, OGT, TMED10, CLEC1B, 1700023D19RIK, PEX3, PPP2R3A, SAT1, IL2RA, D10JHU81E, ALKBH8, APOH, IER3, RIOX2, CHCHD2, SERP1, 4933409K07RIK, MASP1, ADCY4,
TBK1, ATP13A4, CYP2B9, MXD4_PREDICTED, EIF4G3, TRAF4, 2310007B03RIK, VASP, APOLD1, UBE2L3, YGDR, DLL4, OLFM1, DUSP16, REV1, LINC00589, CISD2, P2RY1, CYP27B1, D6ERTD318E, BCL11B, TUBB3, 1700109H08RIK, POLYPROTEIN, CSN1S1,
ST8SIA1, PLOD3, STAG2, MOSPD1, TDO2, CACNA1G, SMC3, MAP6D1, 9330154J02RIK, EPAS1, CHCHD3, FRR, BIN3, TNFSF11, CSN2, PHAX, GMFB, FRK, LOC439949, 2810482I07RIK, SLC30A7, YIPF4, GPAA1, COPE, CREBBP,
SLR0459, COL3A1, EGLN2, IL7, OBSL1, PDIA6, MUC1, MRPL19, NFIA, FAM234A, CNTRL, ZNHIT3, UFSP1, HMG20B, SLC10A2, EHMT1_PREDICTED, PRRG4, ENTR1, PTGR2, TMEM223, TNKS2, CDC45, MEST, 2210414F02RIK, EGLN1,
SERPINB13, EMC1, RIPK4, FNTB, FOXC1, GAPVD1, BUB1B, OS02G0603800, TRIM28, 4930435F18RIK, 2610202C22RIK, VEGFA, KIFC2, PTPRB, MAP2K6, NME3, TFE3, TMED9, RWDD1, 2310002L09RIK, E330034G19RIK, PDLIM1, MAPK7, ISCA1, CCNT2,
PRDM15, SYNGR1, USP40, NDUFV2

Down-regulated or lower (149):
1700019O17RIK, 2410133F24RIK, 4921505C17RIK, 4930556A20RIK, 5330430B06RIK, AGBL3, AGRN, AIMP1, ASNS, ATF2, BMP2K, BMP7, BNC1, BRD7, BRIX1, C11ORF48, CAMLG, CAST, CCDC14, CCDC163, CCDC80, CCR3, CCSAP, CD163, CEBPZ,
CES2, CFDP1, CG15478, CG1583, CKB, CLEC10A, CNOT12, CTTNBP2, CUL4A, DDX49, DEDD, DERA, DMRTC2, DNAI7, DNAJB13, DOK1, DUSP8, EDIL3, ENAH, EZH1, F13A1, FAS, FAT4, FERMT3, FNBP4,
GATA4, GCK, GEMIN8, GFOD1, GM10859, GM6150, GNPAT, GNPNAT1, GPR174, GPR183, GRIA1, HCRTR2, HTR6, HUTG, ILVB, ITGB1BP1, ITGB8, ITIH1, KCND1, KLK9, KRCC1, LATS2, LOC100131096, LOC100910900, LP_0248,
LP_1237, LP_3006, MARK1, MBTPS1, MCCC1, MED21, MIER1, MMP15, MTCH1, MTNR1B, NABP2, NBR1, NEAT1, NPPB, OBOX6, OLFR1411, OS01G0559600, OS02G0264800, OS08G0430600, OS08G0542100, PHKB, PIAS3, PLEKHM1, PLXNA1, POFUT3,
POLVGP1, PPP3CB, PRKCA, PRR13, PUF60, RAB33A, RAD51AP1, RGMB, RNF114, RORA, RORC, RPL11, RPL31, SEC31A, SERINC3, SH3TC2, SIGMAR1, SIKE1, SLC11A2, SLC29A1, SLC51A, SLL1634, SMARCB1, SNHG5, SPEER4F,
SPI1, SRGAP3, SRP68, SRSF4, ST, STON1, SYNC, TBC1D19, TCP11L2, THEM4, TMEM239, TRIM29, TRIM9, TRIP11, TSPAN2, TWIST1, UBE2M, UBE2S, UGT1A9, VDR, WDR53, YJL107C, ZMAT5, ZXDC

Study: GSE15483
